smarcc2_00000000_e12dot5_embryonic_cortex_lof_mouse_gpl6887_gse45629
Mus musculus (genes given as human orthologs), Harmonizome dataset GEO Signatures of Differentially Expressed Genes for Transcription Factor Perturbations

Study: GSE45629
Link: http://www.ncbi.nlm.nih.gov/geo/query/acc.cgi?acc=GSE45629
Set type: transcription factor perturbation
Association: gene-transcription factor associations by differential expression of gene following perturbation of transcription factor
Measurement: gene expression by microarray

Increased expression (442):
RUSC2, RAB14, LIN7A, GAD2, NEUROD2, DLX1, RUNX1T1, PDE1B, DLK1, DDIT4L, TMEM130, TFAP2C, TMEM50B, NALF1, LOC389895, EOMES, ZIC4, RIT2, NIPBL, THG1L, FEZF2, GPRIN1, NDRG1, KCND2, NRXN3,
NFIX, CCDC88A, ESRRG, GUCY1A1, SSTR2, DKK3, PPP1R1A, SLC32A1, SHISA2, DLX2, ASXL1, FAM8A1, NEUROG2, LEMD1, TECR, SOSTDC1, DMRT3, CHST15, GAD1, ID4, BRWD1, SALL3, ALDOC, CHD5, SLC30A10,
SFRP1, CALB2, DUSP26, SLC15A2, EPHB1, EGFL7, ZFHX3, HIPK2, ASCL1, ATE1, ILDR2, CDH13, RND3, ARRDC4, FHL1, WLS, FIBP, RBBP9, NOTCH3, SEPTIN6, ISL1, SNAPC3, RFFL, SIDT2, GPR88,
NFIB, CACNA2D1, DDIT4, SLA, GLCCI1, ETL4, CDON, ONECUT2, OTX2, RBP1, TCF7L2, ROBO1, SNCA, EMB, SLC6A17, HS3ST1, PAWR, GPRASP2, DENND11, VCF1, NOAZFP, KIT, UNC5C, RAB3D, SLC10A4,
DCLK2, ZIC3, LHX5, JPH1, LRP11, NRN1, RND2, KRIT1, RMDN3, NFATC4, TMEM178A, LYPD6, BLVRA, GNPAT, HMGCS1, LIMCH1, PDCD4, RAB21, PNMA2, WWC1, RPRM, KCTD6, ZBTB18, ECHDC2, ARL4A,
NCOA1, CYRIA, NNAT, MAP2K3, ZCCHC12, CXCL12, SLC17A6, BMPR1B, UBE2E3, ACTL6A, P3H3, CLIC6, PIGT, RTL8B, NHSL1, CARMIL3, HEY2, VAV2, KLHL25, DLEU7, DIRAS2, ADAMTS18, SUGP2, PRR15, SULF1,
MIMS2, DOK5, NEDD9, MINAR2, MBP, CARHSP1, OLIG1, PID1, FLRT1, MMD2, PYGB, RAB8B, EMX1, HS3ST3B1, LUZP2, ZFHX2, H3-3B, MYT1, TSLIG3B, NAP1L5, MAP3K1, RCCD1, LTBP3, DUSP16, CHRNA4,
GRIN3A, DHRS4, XPNPEP1, ZSWIM6, CAPZA1, WNT7B, PLEKHA1, JPH4, VAV3, DCTN3, SHCBP1, MASP1, COL22A1, ETV1, CHGA, SLC6A13, FGF19, SERPINI1, RAB5IF, CCNG2, AEBP2, LYZ, ARL5A, ZNF446, ELMOD1,
SIAH2, NUAK1, ANK3, GGCT, CCND1, LIX1, CACNA2D2, GMIP, CCNT2, GPM6A, HIF3A, GOT2, ANXA3, STARD7, SMOC1, LUM, PARM1, CEMIP, SHD, BCL2, METRN, SEMA4A, NUAK2, PPP1R3G, AGAP1,
ADAM23, RIMS3, GSPT2, TMEM209, SEMA5A, LRRN3, RASSF4, EDNRB, ADI1, PTPRD, RAB11B, TNIK, SH3GL2, UBLCP1, RARB, TMEM238, SPARC, FAM220A, VCAM1, DPP6, SH3PXD2B, VSTM2L, SNURF, SFI1, BCAN,
LDHA, TTC27, ATP1B1, SELENOM, PLAA, TRAF4, IL18, GADD45GIP1, PBX3, IGSF3, MLLT3, ITM2B, AKAP5, BCAP29, ATG2A, WHRN, CDK6, HAP1, REM2, PLEKHF2, RGS10, RPL7, CNOT3, CCND2, ELAVL2,
CHIC2, MSMO1, MSI2, RIPOR2, INSYN2B, NRXN2, COTL1, NRP1, ADK, ERGIC1, SESN1, DLST, MPV17L2, SEMA6D, RGS7BP, RCAN2, RBMS3, PLK3, GINS3, RHBDL2, MTIF2, FBRSL1, CPNE4, DGKB, PIN4,
ARL4D, RPL19, H4C13, PAIP1, PI4K2B, ABAT, FAM181B, NEFM, ACOT8, POU6F1, PTCH1, GNG4, PBX1, VSTM2A, TPCN1, EVI5, PANX1, CYGB, CBLN1, RNF167, NT5C3B, RAD54B, SPAG9, TAF9, ECRG4,
FZD10, SYT1, PREX1, PLCL2, CDH4, PEG3, SGSM1, PRF1, GABRB3, IRX3, TRO, MARCHF4, LXN, PPP2R2B, CLDN12, IGF2BP3, CD164, TRNP1, KLHL5, NKD1, SERPINE2, PRMT2, FZD2, TLE4, MCM6,
GPCPD1, RFX4, CAT, FOXP2, BCL7C, DCAF15, OSBPL5, DVL1, ATP10D, GLRX2, ORAI1, RASSF2, MYL11, FCGRT, IGSF11, HELZ, RAI1, NME7, IDE, H19, EFNA5, SUB1, CYRIB, CNTN2, NTNG1,
PROKR1, HSD17B8, TENM2, PDE4DIP, DUS1L, TPI1, TAF9B, CHCHD6, ADAMTS19, GALNT17, EFNB2, NCKAP5, TMEM255A, SOX3, EPHA5, PTPN21, TEAD1, EPHA3, MFAP2, RPP25, IQGAP2, FMNL2, LIMA1, CAPN6, ZIC1,
SCRT2, TMTC2, CADPS, VEGFC, TMEM145, RIDA, NFIA, LPAR1, EEF1B2, ZNF608, CELSR3, PROX1, CDPF1, SLC16A13, NUDT4, ZDBF2, ANKS3, MPPED1, RASL11B, RBM45, PPP1R1B, CSNK1D, GLRA2, CCND3, CITED2,
MIAT, PDLIM4, PAPSS1, TAOK1, ENAH, KLHDC8B, BHLHE22, SPTBN2, SLC4A8, PLCH2, EIF3I, E2F2, GLIPR2, VAMP8, FOSL2, TEX2, TBR1

Decreased expression (383):
HDHD2, PHLDA1, CPSF6, AATF, ZFHX4, CEMIP2, BAHCC1, STK39, ZNF524, PCGF1, WIF1, VPS53, EVI5L, MAPRE1, CSRP2, RGS7, GTPBP2, CCDC3, IRS2, TSPOAP1, DUSP6, RSPH1, ANO8, SORL1, FOXP4,
CRTC3, CAPN5, PCGF5, PPDPF, VDAC1, RIOX2, ITPK1, YIPF6, HIP1R, FOXO6, CALML4, MYL6, NADK, TSHZ2, SRR, MRRF, TSPAN6, NDFIP1, GRIP1, LRRC1, PRRC2A, RABGAP1, MTF1, FBXW2, GJD2,
CKB, HBP1, MED12, PAFAH1B3, THTPA, PACSIN1, TPMT, CAV1, NME4, RPS19, FGFR3, PKIA, EIF4B, HDLBP, KIF2C, UBE2A, GABRG2, FBXO21, GPD2, PSMD14, SPDYA, KLF7, RNF214, ARL14EP, EME1,
HBE1, ZZEF1, GNG3, IRAK1, GFPT1, NLN, SCP2, TNRC6A, SLC25A10, RIIAD1, MYBL2, SERINC2, NKX2-3, PKNOX2, KCTD2, RAP1GAP, DCBLD1, PRKD1, DCTN1, DYNC1I2, KDM5A, CDK5R1, GNAI1, PIPOX, NECTIN3,
TTC3, NDUFB9, BLTP2, TMEM53, CDCA7, CERT1, GPR19, CFAP100, GPM6B, UBXN1, KANSL1L, GPR156, MAP2, NPY, IFT74, DYNLRB2, STX8, XRCC2, ACAD9, CLVS1, ARL4C, DAB1, ORC6, ACTR3B, SRD5A1,
SLC38A2, LRRC23, GNAZ, PCP4L1, H4C4, SARNP, CEP112, GPRASP1, NPHP4, VPS35, TMEM219, TENT2, H4C9, ZNHIT6, NDST2, FRAT2, CUX1, CCT4, ITPRID2, SETD1B, LY6E, CREB5, SLC2A13, APCDD1, TMEFF1,
EPB41L4A, FGFR1OP2, HSPB8, SEMA6A, DMWD, SST, HS6ST2, SLC2A3, FZD9, RASGRP1, LRP4, E2F4, UBAP2L, EPB41L1, MGARP, RARRES2, CCDC112, AUTS2, ANTKMT, SVOP, SPHK2, SLIT3, OGN, SLA2, OPRL1,
RBM4B, LIMK2, NCBP3, CSMD2, C22orf23, ECI2, SORCS3, LYPD1, DNER, SLC25A12, RHBDL3, CA14, MEGF10, PPP1R9A, ATP5F1A, TRABD, INPP5F, C19orf47, AHSA2P, TMCC1, DDX1, SLF2, TGFB2, AKAP9, APH1A,
TP53BP1, AP1M1, CHMP6, ZNF148, RNF182, ZNF276, CELSR1, ZNF704, PYGL, SLC46A1, RGS17, USP16, SERPING1, STBD1, GRM4, UBE2QL1, DCK, ZNF175, MLF1, SOX5, FEZ2, NXPH4, CYB5R3, NSMF, TTC39B,
NDRG2, FRMD4A, ZNRF2, LTBP1, ERCC6L2, TMEM200A, SEL1L3, ENPP4, LMO4, HMGB2, ALCAM, PLXND1, CDC20, FN1, ANTXR1, RAB9B, PBX4, MBIP, KCNIP1, PARS2, PODXL2, FBLN1, PCYT1B, LRIG3, PHIP,
PRKAR1A, BRINP2, FBXO31, MEIS1, PRR13, CEP15, DIDO1, TSC22D4, DCT, PRDX2, MAML2, HOMER2, RSPO3, TCTN2, RSPH9, KLF3, SCRN1, FJX1, TMEM169, TMEM131L, ZNF91, KCTD10, ABTB3, NSD2, CIB2,
SPTLC1, TOP2A, ABCF2, IGF1R, RILPL1, PDZRN3, CXXC4, BUD13, FANCA, ARPP21, AGFG1, SOX2, USP47, RESP18, MATR3, MXRA7, NUP62, IGFBP2, VANGL2, HEY1, ZXDA, SPIRE2, PPP2R1B, CHTF8, PON2,
PPP1R14A, SGK1, PGK1, ZBTB45, KNDC1, PDZRN4, SYT4, COX6C, OLFML2B, PLA2G12A, LCK, OLFM1, GSTM2, GPC3, ID1, TRPS1, PROM1, NME3, GAS7, RPF1, PANK1, HTATIP2, KIAA0753, FRYL, GPR176,
PLP2, RAB5B, THUMPD1, PRDM2, RUFY2, SLC9A8, INO80C, KCNE5, SLTM, MAP6, SNHG11, IFNGR2, IFITM2, EEF2, PAK3, TRIOBP, RGS8, DUSP14, PCNP, KCTD20, PDXDC1, RGMB, FAM13B, ID2, MDK,
ARFGAP2, RBFOX3, CELF6, RCL1, ADNP2, GRIA3, PIBF1, ZBTB20, NFIC, TNC, SETD7, NME5, PLPPR1, MLLT1, SRSF7, DDA1, FAF1, H2AC14, TIA1, SELENOT, PRKCD, GALT, SEC63, PDHB, SLC24A3,
ADGRB3, GALNT9, PTPN12, CTC1, ATRIP, MAPT, SHTN1, VAT1L
